# Pdx1-Oc1 Cooperatively Drive Endocrine GSE77896 1

Organism: Mus musculus
Source: Enrichr library RNAseq Automatic GEO Signatures Mouse
Set type: genes differentially expressed between conditions of a GEO RNA-seq study

Up-regulated or higher (250):
Oprl1, Bcl6b, Cyp2j6, Entpd2, P2ry14, Pycard, BC016579, Cyp11a1, Dctn6, Bmal2, Ecm2, Fdxr, Gm18716, Prkn, Pamr1, Prob1, Cela2a, Stk25, Shisal2a, Fam13a, Dcdc2a, Samtor, D630023F18Rik, Wfdc15b, Utp11,
Gm5617, Il17re, Plppr1, Me1, 2200002D01Rik, Rpsa-ps9, Elf5, Phyhd1, Klkb1, Pdzk1ip1, Slc7a7, Xlr3b, S100a14, Mesp2, Lemd1, Cacna2d2, Eny2, Sostdc1, Gatm, Fgf1, Il1r1, Hr, Dab1, Dnajb9, Ccdc50-ps,
Atf6, Gm6139, 9130230L23Rik, Tnfsf10, Slc5a9, Them7, Acnat1, Fam114a1, Lurap1l, Ces1d, Bco2, Col28a1, Rnf152, Vsig2, Trim2, Scarb2, Lratd1, Mpp1, Sphk1, Ano1, Golt1a, Nxpe3, Tspan8, Gm14434, Tnfrsf12a,
Ly6a, Zcwpw1, Cldn18, Afap1l1, Tmprss2, Galnt3, Slco3a1, Slc18b1, Cmc4, Tmprss6, Pdcd4, Cyp4f15, Susd3, Gsta4, Gm2237, Aldh1a7, Krt20, Atp13a4, Adamts16, Vtn, Mgst2, Sel1l, Krt10, Ca8, Cish,
Sycn, C1qtnf1, Rnps1-ps, Chrm3, Stk32b, Pvr, Pdk4, Rgl3, Gpr160, Akr1cl, Slx1b, Ghrl, Neu2, Klhdc7a, Nek5, Ermard, Iyd, Tm4sf4, Cyp2j5, Gls2, Myo16, Mtif2, Chrdl1, Shfl, Acrbp,
Prdm16, Stk32a, Tek, Cox20, Lum, Clca3a1, B4galnt2, Myzap, Stxbp5l, Sowahb, Ulk3, Scara3, Gm17205, Tmem45a, Bicc1, Anxa9, Erbb4, Rorb, Rps13, Tgds, Cdh6, Angptl1, Etv4, Vegfa, Kifc3,
AA986860, Hmgcs2, Amn1, Cys1, Gm16184, C030048H21Rik, Stag3, Nup62cl, Slc12a8, Prom1, Sema7a, Fgf11, Aldh1a1, Bnip5, Ngef, C1qtnf5, Fgfr3, Mterf1b, Abhd14b, Upb1, Phkg1, Pdgfd, Lypd6, Cxcr4, Igsf23,
Eaf2, 6030498E09Rik, Aoc3, Slc7a3, Ankef1, Pou2af3, Ca13, Slc2a2, Clip4, Kcnip2, Pkhd1, GM20671, Dmc1, Pnliprp1, Amt, Chrm1, Ndufa12-ps, Inafm1, Tmem139, Dmrtc1a, Atp6v0c-ps2, BC017158, Wdr86, Zfp968, E030030I06Rik,
Tff3, Gas6, Erp27, Adam1a, Cyp2t4, Prss41, Pdcd5, Lrig1, Oaz2-ps, Rab27b, Gli1, Bet1, St6galnac2, Habp2, Cd200l1, Reg1, Gdpd3, Mapk1ip1, Dusp26, Agr2, Colgalt2, Rnf128, Erlin2, Rps3a1, Cfi,
Mia, Cyp4f13, Phldb3, Hal, Glrx2, Ctf2, Gda, Gm16181, Zfp872, Bcas2, Pacsin3, Sec16b, Nipal4, Gpt, Tinagl1, Prss3b, Ing5, Kitl, Polr3gl, Eogt, Dbpht2, Lat, Nat2, Pla2g5, Inhba

Down-regulated or lower (250):
Rps13-ps1, Pik3r4, Slc10a4, B3gat1, Zswim5, Arhgap35, Nrxn1, Hmox1, Spock2, Cxxc4, Gem, Rbp4, Hdac4, Nckap5, Clptm1, Kcnj11, Nepn, Dnaja4, Elovl5, Cdc42ep3, Ogdh, Gm6206, Bhlhe23, Acan, Mafa,
Ank, Chd4, Chrnb4, GM26602, Ciroz, Rptor, Incenp, Hsd17b7, Nptx1, Sla, Ppm1l, Pou2f3, Nup210, Snx18, Minar2, Gm8203, Phox2b, Dera, Smarcd2, Poldip3, Zpld1, Prkcb, Gm14288, Gm45062, Cs,
Mov10, Hydin, Slitrk5, Mlip, Tln2, Ankrd50, Nup205, Rnps1, Spi1, Ptgr3, Rac2, Gm3488, Lrba, Nup188, Gm17137, Tmem273, Adamts17, Gm10167, Ffar4, Lrrtm1, Iqgap1, Gjb2, Notum, Adra2a, Sgpp2,
Phox2a, Gulo, Dipk1b, Ap1b1, Atcay, Arg1, Gng3, Tcam1, Hhip, Acsl6, Got1, Wfdc2, Ighm, Ube3c, Rap1gap2, Sos2, Casq2, Dlx1, Clec4n, Batf, Duxbl1, Fcer1g, Otud3, Vav2, Ncaph,
Polr1b, Actb, Kdm2b, Fam78b, Smarca4, Gm2663, Emb, Dnmt1, Sowahc, Lingo1, Lin28b, Clstn3, Gast, Tgm7, Gm13534, Sox8, Gtpbp1, Col19a1, Serpina10, Crmp1, Fam167a, Rrp12, Oprd1, Art1, Phactr3,
Npy, Styx, Klf16, Arhgef26, Fem1b, Pxdc1, Dock1, Lig1, Grwd1, Rps3a2, Jrk, Prep, Lipg, Rims3, Sash1, Utp4, Adam23, Add2, Pkm, Gdnf, Slc18a3, Actn1, Exo1, Pde2a, Vat1l,
Prpf8, Heatr1, Kctd8, Pctp, Chrna3, Cd99l2, Lif, Gabrg3, Nsdhl, Syt9, Aacs, Rab6b, Gbf1, Gpr183, Gm12161, Grpel2, Gm525, Tmem171, Papss2, Ffar1, Cabin1, Mapt, Rtl3, Gm5874, Cmtr2,
Avpr1b, Aoah, Tuba8, Ntrk2, Ap3b2, Thada, Elf4, Vav1, Uchl1, Thbs1, Nalcn, Gcnt2, Nsg2, Cldn1, Cyfip1, Lrig3, Dlgap2, Il1rl1, Dock8, Nnat, Elavl4, Gm5537, Thop1, Iapp, Camk4,
Armh3, Kif2c, Fsd1, Abtb2, Fah, Patj, Mettl13, Abcc8, Fmo4, Atp2a3, Gm28040, Pdx1, Nup214, Gpx3, Crat, Lcat, Carmil1, Cand1, Glp1r, Gm10045, Zfp804a, Pf4, Lrrc4, Pcsk9, Lmf1,
Plcg2, Fasn, Ttc28, Lrrc1, Ndfip2, Htr3a, Nkx6-1, Gtf3c1, Th, Tubb3, Gucy2c, Tln1, Soat1, Coro1a, Rem1, Slc6a15, Alx4, Spock1, Dusp5, Inpp5d, Ngrn, Frzb, Mcm3, Igsf8, Oit3

Study: GSE77896
